Organism: Rattus norvegicus
Source: Enrichr library DrugMatrix
Set type: genes differentially expressed in rat or human cells and tissues after a compound
Resource: https://ntp.niehs.nih.gov/drugmatrix/

Up-regulated or higher (306):
Snx5, Slc37a4, Dnttip2, Trappc5, Acaa2, Amfr, Atraid, Mcrip2, Mecp2, Ptcd3, Btf3, Glul, Eif4e2, Atp5pb, Dusp11, Ldha, Tnfsf12, Arfgap3, Stard10, Rpl32, RGD1561181, Tmem126a, Anxa1, Rab11a, Prom1,
Dab2ip, Rangrf, Popdc2, Atp5mf, Ilk, Folr1, Elovl1, Pex39, Wdr12, Bloc1s2, Rpl29, Ephx2, Selenoh, Ankrd37, Cyp4a8, Hexa, Rhoc, Rsl1d1, LOC302085, Fhl1, Cpeb4, Cct2, Cox7a2l, Gnpnat1, Lamtor1,
Gamt, St3gal5, Ndufb8, Rps10, Pdzd11, G3bp2, Psmd3, Tagln2, Atp5mc1, Slc6a18, Slc2a5, Mgp, Uqcrh, Tgoln2, Coq3, Epcam, Mmp11, Atp5f1a, Memo1, Banf1, Hmgb1, Pdcd2, Mrpl15, Yrdc, Naxd,
Hdac6, Trappc6a, Bola3, Plbd2, Rps3a, Ppp1cb, Txndc12, Kdelr2, Eif2s1, Nit2, Calml4, Rps7-ps20, Timm10, Farsb, C1h11orf58, Rtcb, Sertad1, Bcl7c, Nptxr, Hypk, Acsm2, Cstb, Tmem223, Glod5, Rbm3,
Lsm5, Rps20, Nifk, Tmem150a, Mrpl9, Cltc, Npc2, Babam2, Scnm1, Septin2, Ndfip1, Pcmtd2, Zfp36l2, Rpl23, Rbpms, Plekhb2, Khk, Mtmr11, Dcxr, Mat2b, Msrb1, Cox7b, G0s2, Gchfr, Usp2,
Ciapin1, Psme1, Hao2, Tmlhe, Gclc, Eef1b2, Ahcy, Rpl39, Herpud1, Hspa8, Ccn2, Pdcd6, Nlgn2, Krt7, Rida, Pklr, Manf, Nedd4l, Prodh1, Ndufs7, Gldc, Jade1, Adora3, Exosc4, Nfe2l2,
Sars1, Mrpl14, Slc7a9, Lamb1, Gc, Aadat, Smndc1, Mag, Ibsp, Tacr1, Emc3, Ndufs2, Pth2r, Ssr2, Umod, Dph3, Lage3, Dio1, UGT1A6, Vps72, Rbis, Sctr, Psmb7, Tns1, C5h1orf174,
Chd1l, Rpl6, Kmt2b, C1qb, Ppie, Ints13, Ppp4r3a, Slc25a10, Clec4f, Atp6v1f, Col4a5, Rnls, Ran, Atp1b1, Sar1b, Psma5, Slc22a18, Mdh2, Eif3h, Vps29, Eci3, Tmem208, Sult1c2a, Rpsa, Cops9,
Ppp1ca, Nme2, Lactb2, Slc25a33, Inmt, Tnfrsf12a, Med21, Pfdn2, Pecr, Nt5e, Chpt1, Tuba1b, Itpa, Bzw1, Tpd52l2, Ezr, C5h1orf210, Arl6ip5, Rab5if, Tmem252, Acyp1, Higd2a, Tarbp2, Fbxo6, Gal,
Klk1b3, Pbld1, Eif2s2, Dnaja2, Stmn1, Slc44a4, Cryz, Glrx3, Cisd1, Tbce, Comt, Rpl35a, Rps5, Slco1a1, Fcf1, Rbp1, Gatm, Lypla1, Lyz2, Pck1, Dstn, Stmp1, Churc1, Emc2, RGD1565157,
Trak1, Pfdn5, Eif3g, Card19, Tprg1l, C1qc, Bdh2, Plac8, Grhpr, Pts, Gadd45gip1, Psma6, Gsta2, Son, Mrpl18, Naxe, Fkbp5, C1qa, Cox14, Defb1, Mrps5, Rad23b, Sc5d, Kdelr1, Ctsl,
Fbp1, Lyrm1, Rarres2, Nat8f3, Lrrc42, Hacl1, Samm50, Gucy1b2, Iah1, Trpm7, Sdhd, Hoga1, Anpep, Atp6v1h, Rps17, Timm13, Tmed7, Zfp746, Psmb4, Psmc1, Luc7l2, Pef1, Cmbl, Slc25a45, Eif4a1,
Gdf15, Araf, Pfdn1, Tff3, Cycs, Commd6

Down-regulated or lower (294):
Asic3, Ywhah, Mrps35, Ldhb, Prkra, Atp5mc2, Sparc, Slc16a1, Hnrnpm, Scp2, Arl8b, Akr1a1, Aldh6a1, Nedd8, Cdk19, Anxa5, Wdr83os, Palm2akap2, Bex3, Apoo, Pgap6, Kmt5c, Cggbp1, Ugdh, Cxcl12,
Rbm8a, Dlat, Abhd17c, Klf6, Bckdhb, Tfrc, Zfp469, Cx3cl1, Hsd11b2, Ccni, Gnb1, Mrfap1, Calb1, Cyp2e1, Nfib, Rack1, Acy1, Rab17, C1qbp, Psma4, Spp1, Sat2, Clpx, Dst, Tcp1,
H1f0, Txn1, Podxl, Apcs, Upb1, Fos, Vdac2, LOC685548, Agrn, Larp7, Cops4, Cdipt, Copb2, Fahd2a, Bcas2, Bpnt1, Rbpms2, Lamp1, S100a16, Ermp1, Cpq, Tubb4b, Shmt2, Atf3, Slc25a30,
Srsf5, G6pc1, Cxcl10, Kcna2, Smagp, Btbd1, Tsc22d1, Vdac3, Smpd1, Tpcn1, Perp, Ppfibp1, Bmal1, Acss2, Prpf6, Haao, Pdia3, Skap2, Wdr1, Kank1, Mal2, Pgam1, C13h1orf115, Rpl12, Rheb,
Mrpl41, Gbe1, Tln2, Depp1, Ier2, Slc22a12, Hmga2, Ipo7, Psph, Xpo7, Bkgd, Efr3a, Plpp3, Slc3a2, Rps6, Rnpep, Tardbp, Dnajc24, Zfp36, Ap2m1, Slc22a1, Nrep, Ddc, Ndufb10, Grn,
Tmem80, Camk2n1, Tmed9, Grem1, Plcg1, Taldo1, Fbxw5, Spp2, Taf13, Psma2, Tollip, Fbln5, Fmo1, Lhpp, Nid2, Rtl8a, Cd74, Atp5po, Acta2, Nek9, Cela1, Zfp36l1, Timm8a1, Pmvk, Mecom,
Pcbp1, Trim35, Osgin1, Tspan3, Akr7a3, Gpx3, Echdc2, Pkig, Sft2d2, Pnrc1, Wfdc2, Ppp2cb, Abhd8, Btg2, Wbp2, Pabir1, Sert1, Bri3, Tsen34, Rps8, Aifm1, Pah, Chmp5, Isyna1, Mpnd,
Smad5, Bet1l, Cwc27, Pacsin2, Tspan12, Msmo1, Ces1c, Ptgr2, Hadh, Manba, Fahd1, Abhd14b, Immt, Odc1, Hspa5, Gk, Kmt5a, Sf3b2, Katnbl1, Acsl4, Ip6k1, Anapc5, Canx, Acox1, Sostdc1,
Clcnka, Bsg, Serbp1, Mgst1, Ndrg1, Ppp1r1a, Glmp, Snw1, Cdh1, Plau, Atp6v1a, Anp32a, Thada, Ndufa5, Oplah, Rrp7a, Swi5, Dusp7, Slc4a4, Eln, Cxxc5, Sod1, Selenop, Rps11, Rab29,
Acaa1b, Slc3a1, Pyroxd2, Zfx, Akr1b1, Hbs1l, Emc10, Sptlc1, S100a1, Ddit4l, Prph, Esd, Atp6v0b, Fbxw11, Ccdc47, Vim, Abca2, Slc25a3, Igfbp3, Hprt1, Cdc50a, Hddc3, Tgm2, Ptpn11, Atp6ap2,
Cln6, Hk1, Rnf5, Sap130, Cox19, Calm2, Rhcg, Gnmt, RGD1564906, Coa5, Igfbp5, Fundc1, Atp5mc3, Ltbp4, Sptbn1, Pttg1ip, St3gal6, Adi1, Atrnl1, Egf, Tmpo, Irf2bpl, Slc40a1, Retsat, Cdc42,
Fxyd2, Prp2, Fads1, Cmpk1, Hnrnpk, Ankrd13c, Gadd45a, Acadl, Srrm2, Gstt3, Cavin3, Hmgn1, Tmem176a, Lad1, Ndufb5, S100a4, Ggh, Mrpl10, Bcap31

Set: Zomepirac-2.8 mg/kg in Saline-Rat-Kidney-3d
